14d ADP
Rattus norvegicus, Enrichr library TG GATES 2020

Set type: genes differentially expressed in rat or human cells and tissues after a compound
Resource: https://toxico.nibiohn.go.jp/english/

Genes (27):
- Akap8l (A-kinase anchoring protein 8 like)
- Aldh1a7 (aldehyde dehydrogenase family 1, subfamily A7)
- Arpc4 (actin related protein 2/3 complex, subunit 4)
- Bcl6 (BCL6, transcription repressor)
- Bdh2 (3-hydroxybutyrate dehydrogenase 2)
- Ccnl2 (cyclin L2)
- Cidea (cell death-inducing DFFA-like effector a)
- Cxcl9 (C-X-C motif chemokine ligand 9)
- Cyp3a18 (cytochrome P450, family 3, subfamily a, polypeptide 18)
- Cyp3a9 (cytochrome P450, family 3, subfamily a, polypeptide 9)
- Dixdc1 (DIX domain containing 1)
- Gsta3 (glutathione S-transferase alpha 3)
- Irf1 (interferon regulatory factor 1)
- Mfap3 (microfibril associated protein 3)
- Nim1k (NIM1 serine/threonine protein kinase)
- Prss32 (protease, serine, 32)
- Resp18 (regulated endocrine-specific protein 18)
- Rt1-ec2 (RT1 class Ib, locus EC2)
- Sema3c (semaphorin 3C)
- Slc6a6 (solute carrier family 6 member 6)
- Sult2a6 (sulfotransferase family 2A, dehydroepiandrosterone (DHEA)-preferring, member 6)
- Tmem47 (transmembrane protein 47)
- Trak1 (trafficking kinesin protein 1)
- Trim36 (tripartite motif-containing 36)
- Ugt2b1 (UDP glucuronosyltransferase 2 family, polypeptide B1)
- Zscan5b (zinc finger and SCAN domain containing 5B)
- Zswim1 (zinc finger, SWIM-type containing 1)
